# PUSL1

Organism: Homo sapiens
Source: CM4AI KOLF21J CRISPRi Gene Perturbation Atlas, Harmonizome

Up-regulated genes (216):
KLF2, PPTC7, CABP7, TAS1R2, CCDC92, TGM6, MAGED4B, SLC35G5, C3orf85, NUGGC, NHERF4, C20orf204, OLFM4, PCDHA7, ISLR2, VIT, ALDH3B2, ROBO4, SPDYC, COL3A1, TCIRG1, CALR, SLC36A3, RNASEL, TMTC3,
CD160, LOC128125816, OR2AJ1, SLC39A12, SCGN, NPIPA8, LOC124906892, RHEX, BHLHA9, RALA, IMPA2, IHH, NPR3, ALX4, CRYGN, ACTR3C, ANGPTL6, IL2RB, LEP, MAP1LC3C, PTGDR, SP7, MS4A6E, NACA2, NFIL3,
ADA, ASB10, ANKRD34A, SOWAHB, SLC6A20, TMEM176A, AMN, SBK2, LILRB1, SLN, AFM, C16orf78, ZNF836, CLEC2A, GSTT4, RASGRF2, EGR2, FBXW5, CRHBP, HTR3C, KCNE4, GATA3, FCRL2, ANKRD13B, CRB1,
DDN, XCR1, PRSS55, MRPL9, GRM5, TSSK4, BTNL9, SMIM43, ASCL5, STX11, EBLN1, OR9Q1, PCDHB6, OR52N4, TUBA4B, TEX46, SNX20, ABCA10, FCMR, COL22A1, ZAN, CRYBB2, GDF10, DRC11L, SLC40A1,
OCSTAMP, POU3F3, PBOV1, ZC3H11B, CABP4, ETV3L, RFPL1, SULT1C3, TEX36, EN1, PRB1, ABCD3, GJA3, BMP3, YDJC, LRRC74B, POSTN, INTS5, ADAM20, PTPRC, RNF113B, MISP, SPINT3, PLA2G4E, CSF1R,
PLAAT2, CFI, FOXA1, ROM1, GLT1D1, TBX22, BDKRB1, MRC1, TKTL1, CRYBA1, LHX5, CIAO2A, HES2, TAMM41, COPZ2, PKP3, CSPG4, B3GNT8, OR56B1, DOK2, TLR6, TTC12, ICAM2, CRISP1, EVI2A,
ZC3H12D, PAX2, HAMP, DLL4, VTN, ASF1A, CACNA1S, PON1, FNDC1, LRP11, CAPSL, AGR2, GNG7, SLC2A5, MPL, RHCG, ZNF160, CCDC27, CALCA, AVPR1B, CD300LG, LTB4R2, CASP14, PLAAT4, ODF1,
ACTL6B, FAM177B, CYSLTR1, CCR6, EDN1, SLC12A3, NISCH, SPACA5, LGI3, ANK3, PAGE4, FAM90A11, ZNF534, PGR, IGFL3, HLA-DQB2, CRYGB, OR6F1, GBP6, OR56B2, DUOXA1, PTEN, TTLL2, VWA8, SACK1A,
KCNA1, ZNF345, SPAM1, DNAL1, SPDYE1, MB, SYCP2, TPSD1, DLX5, ADRA1B, FANCE, RGS9BP, NCOA5, DQX1, PMP2, RTL9
